# polycystic ovary syndrome DOID-11612 human GSE8157 sample 880

Organism: Homo sapiens
Source: Enrichr library Disease Perturbations from GEO
Set type: genes differentially expressed in disease samples or models against controls
Resource: http://www.ncbi.nlm.nih.gov/geo/

Up-regulated or higher (325):
ACTB, ACTC1, ACTN3, ACVR1, ACYP2, ADAM15, ADIPOQ, ADIPOR1, AGL, AIMP2, AK1, AK3, AKAP1, AKR1B1, ALDH9A1, ALDOA, AMFR, ANO5, ANP32CP, AP1G2, APOBEC2, APPL1, ARPC2, ART3, ASB16,
ASB2, ASB5, ATP1A2, ATP1B1, ATP2A1, ATP5F1A, ATP5F1B, ATP5F1E, ATP5IF1, ATP5MC3, ATP5ME, ATP5MK, ATP5PB, ATP5PF, ATP6V0D1, BATF, BCRP3, BIK, BIN1, BMS1P2, C4orf54, CA3, CACNA1S, CACNB1, CALCOCO1,
CALM1, CAMTA1, CAND2, CAP2, CASQ1, CAVIN4, CCDC69, CD63, CDK2AP1, CFAP73, CFL2, CHAC1, CHTF8, CIPC, CKB, CLK2, CLUH, COL15A1, COL1A2, COL3A1, COL4A1, COQ8A, CRAT, CSDE1, CSRP3,
CYSTM1, DDIT4L, DEPTOR, DES, DLK1, DTX2P1-UPK3BP1-PMS2P11, DUSP13B, EEF1A1, EEF1A1P9, EEF1B2, EGF, EID1, EIF2A, ELOC, EME1, ENGASE, ENO3, EPDR1, ESRRA, ETFA, FABP3, FAM111B, FBP2, FBXL5, FBXO32,
FHL1, FN1, FNDC5, FRZB, FTO, FUT5, FUT7, FYCO1, G0S2, GAMT, GAPDH, GAPDHP62, GCSHP5, GDF1, GNB2, GOLGA6L10, GOT2, GPD1, GPI, GTF2F2, GYG1, GYPC, HBB, HBG2, HHATL,
HIBCH, HK1, HLA-A, HOXB1, HPCA, HRES1, HSPA1A, HSPA8, HSPB1, HSPB8, HTATSF1, ICMT, IFT172, IL17C, INTS8, IPO4, JUP, KANSL2, KIAA0894, KIF1B, KLHL41, KRTAP5-8, KTN1, LAPTM4A, LDHA,
LGALS1, LILRA6, LILRB3, LINC00642, LMO2, LOC100128653, LOC100131581, LOC100288685, LOC100505608, LOC100506870, LOC100506948, LOC100507477, LOC101927604, LOC151121, LUM, LY6G6F, LYPLA2, MALAT1, MAPKAPK3, MBL1P, MDH2, MEF2C, MFAP4, MGST3, MIB1,
MLF1, MMADHC, MRC2, MRLN, MRPL37, MSS51, MT-ATP6, MT-CO1, MT-CO2, MT-CO3, MT-ND2, MT-ND4, MT-ND6, MTLN, MYBPC2, MYF6, MYH1, MYH2, MYH4, MYL12A, MYL6, MYL6B, MYLK4, NAA50, NBPF9,
NCKAP1L, NDRG2, NDUFA5, NDUFAF1, NDUFB2, NDUFB9, NDUFC2, NEB, NGRN, NIPSNAP2, NMRK2, NNAT, NRAP, NSA2, NT5C3A, NUDT19, OAZ1, OPHN1, OR2A7, OR7E104P, PABPC4, PALM, PCAT19, PDE4DIP, PDHB,
PDHX, PDLIM3, PDZRN3, PEBP4, PFKM, PGK1, PHB2, PHKB, PHYH, PIM3, PINK1, PITX2, PKM, PKMYT1, PLPP7, PNRC1, POU5F1, PPP1R3C, PPP3CA-DT, PPP3CB, PRDX5, PRKAR1A, PSAP, PTGDS, PTH2,
PYGM, R3HDM4, RAB10, RACK1, RBM24, RHOA, RHOBTB1, RNF11, RNF4, RPL3, RPL5, RPLP0P6, RPS25, RPS3, RPS5, RPS8, RPSA, RRM2B, RYR1, S100A1, S100A9, SCP2, SDHAP1, SELENOW, SERPINA5,
SERPINF1, SETD7, SGK1, SHISA2, SLC16A3, SLC24A3, SLC25A3, SLC2A1-DT, SLC5A5, SMPX, SMTNL1, SMTNL2, SNURF, SPARC, STAC3, STK25, STRADB, SVIL, SYNC, SYNPO2L, THBS4, TMEM121, TMEM182, TMEM184C, TMEM222,
TMEM70, TMEM95, TMSB4Y, TNNI2, TNNT3, TPI1, TPM1, TPM2, TPSG1, TRAPPC8, TRDN, TTN, TUBA3C, TUBA4A, TXLNB, TXNDC12, UBC, UBE2E3, UNC45B, UQCRC1, VGF, XIRP2, XKR8, ZBTB18, ZNF91

Down-regulated or lower (275):
CRYAB, PHPT1, GRB10, GNAS, TCAP, RPS14, MRPL48, SMIM26, SCN1B, XPC, NDUFA6, MDH1, GSTO1, CRIM1, MBNL1-AS1, MT1H, MYLK2, NOP10, SNHG8, CES4A, MYOM1, FCGBP, TMOD4, PSMD1, HCN3,
COX7A1, CDKN1C, H3-3B, SLC38A1, RPS20, SNX3, ZFP36, PPDPFL, CEBPD, LGR5, ROMO1, MYOZ2, TPD52L1, DHRS1, HBA1, MYL1, EIF3CL, ATP5MC2, PLN, MN1, IFITM3, BET1, VDAC2, RPL17, SNRPD2,
JPH1, USP54, ISCA2, C19orf53, MRPL1, ATP5F1C, RPS27, LOC100505584, PSMA6, CYBRD1, ECI1, HLA-C, RPL36A, PRDX6, H19, RPL24, LDHB, RPL10A, IL17D, XIRP1, QPCTL, TIMMDC1, NXN, SELENOP, MYH7,
MLYCD, MT1F, KANSL1-AS1, NDUFA8, MRPS21, OPTN, NDUFS5, DHX32, E2F4, RPS26, RPL30, GNPAT, RPS11, RPL13A, PTGES3, PDK4, RPS16, COX6B1, KLF10, TSPAN7, CS, MYOZ1, RPL29, ANKRD23, NDUFS6,
ATP5PD, POLR2I, BCL6, MT1HL1, EEF1G, CFAP70, TPT1, LOC101928896, MT2A, APOD, RPS3A, TSPYL1, SMAD5, IMP3, RPS4X, UBA52, TALDO1, GLUL, TRAPPC4, YWHAG, RARS1, CWC15, RPS12, RPS14P3, RPS24,
MYOM2, CACNG1, DGKD, PLIN4, CISD1, XPO4, C12orf75, PFKFB3, LSM10, LOC101927354, SMCO1, SLC25A36, ZNF582, EIF1, PPDPF, CEBPB, C10orf71, GATM, KLHDC4, SUMO2, RPL23A, RPL12, RPS18, RPL32, MRPS33,
MYL2, MRPS10, HMGN2, COX6A2, SIX1, WASHC2C, FAM217B, UBB, RPL39, TNNT1, RPS17, GSTT1, RPL31, VWA8, ATP2A2, LMOD2, MYH6, LOC101927131, MT-ND3, UQCRH, CERS2, NDUFB4, HMGN3, DCAF6, IFITM2,
RPL22, SUMO4, MACROD1, UQCRFS1, UBE2G1, RAD23A, BANF1, MT1X, IP6K3, IDI2, RILPL1, POPDC3, GABARAP, NDUFA3, CMYA5, MB, MAFB, NDUFA1, GPX3, PFN2, MYH9, TMSB4X, RPL35, ACSL1, STIMATE,
EMC3, ADSL, MTHFD1, TSPAN8, ANKRD2, RPL41, KPNA3, NDUFB11, FKBP5, RYR3, RPS23, OST4, MT1E, MTCH1, MRFAP1, PPP1R27, MYL12B, TNNI1, FXYD1, EIF3E, NACA4P, PDZD9, SPARCL1, TXNIP, TMEM117,
TOB1, CHCHD10, PAM, RPL27, SLN, POLR2J, MYL3, FLNC, NPIPB5, MAT2A, GOT1, LPL, NCOA4, NDUFA13, HSD17B4, ATP5MG, MKNK2, RPS15, MRPL34, HUWE1, RPL15, TNNC1, RPL13, MAMSTR, RBFOX1,
MYOT, BLVRB, LOC100289333, RPL26, LRRC2, MRPS24, ATF4, ACTA1, RPL21, CACNA2D1, NRDC, SATB1, PTP4A3, FEZ2, DUSP26, ZRANB2, PRR34-AS1, ECHS1, HSPE1, LOC728825, RPL38, BTBD1, RAD51D, RPS21, FABP4

Study: GSE8157
